Organism: Homo sapiens
Source: CM4AI KOLF21J CRISPRi Gene Perturbation Atlas, Harmonizome

Up-regulated genes (224):
HEY1, LRIT1, CELA2A, REG4, APRT, HSD17B2, CSTPP1, COX4I1, MAGED4, KIFC1, PCDHGC4, PTCHD1, CYP8B1, NUTM2A, PTGER2, NHERF4, TUBGCP3, MSLN, STING1, MAN1A2, SAXO4, DMRT1, CARD9, NXF1, IL12RB1,
PIP4P2, SLC38A3, GJB5, TELO2, MYO18B, HEPN1, CST4, UQCR11, PCDHA2, FUT6, HLA-DQB2, CX3CL1, SGMS2, EIF4G2, PTCRA, IRAG2, EPHB3, CHRND, RPL10, KRT80, CD3D, BLNK, PCDHA7, PCDH11X, RPA4,
PFKL, BTNL2, PHLPP2, FIBCD1, UTP25, B3GNT9, ADRA2A, THSD7B, NIBAN3, SIGLEC16, PSMA8, MS4A13, DBH, CTSS, SLCO1A2, ASB17, NR1I3, MCEMP1, SLC9C2, TFPI, RABL6, TGM5, ALDH3B1, IL33, GALNT5,
TMEM160, LRRC46, BRMS1, LY6G6D, CAMK2B, TMEM119, SH3TC2, GYS2, MAS1, SHISA4, CST1, MC5R, C16orf78, TLX3, DYNAP, ODR4, TNFRSF9, DAW1, CHCHD2, GPR6, IFNE, HSPH1, PTPN7, LY6L, C22orf31,
NPHS2, LDHAL6B, QDPR, KISS1, ECM1, LRRC53, NCR3, LAMB4, GAS2L2, SMYD1, ARHGDIB, FBXO7, SLC38A9, CYP4A22, PUF60, WFDC11, C3orf22, CLEC2A, SHKBP1, SCAF11, C1QTNF1, SARS2, CRTAM, NKAP, LGALS3,
VAPA, H2AZ1, FGF16, ROBO4, KLK11, PITX1, SPTSSB, HPCAL1, SLC17A8, CARD6, OR56B4, LRRC71, ZNF234, ERICH6B, PKP1, LMOD3, MIP, TRPC5OS, GABRA6, DNMT3L, GPBAR1, H2AC21, C8orf74, FOXG1, DRD5,
OR51I2, TNN, NBPF20, COXFA4L2, RPL9, TMX4, PVRIG, BOD1L2, TREML1, CD80, ABCA13, HBA1, LRRC74B, RPL15, POLR2D, PNLDC1, TMPRSS13, CER1, GATA4, SCG3, SIGLEC11, MOBP, GZMM, PRR4, SERPINB11,
POU2AF1, FGL2, CIMIP2A, SYT15, ITK, ANXA13, RPS7, RNF128, SOX5, GOLGA8J, NDUFS5, GAPT, SPON2, ACTL10, ADH7, FOXR1, LY6H, PCDHA3, CSTL1, RPL26, EN2, VCX3A, RB1CC1, GOLGA8N, TXNDC2,
PPEF1, LPAR2, ZNF665, PRR18, RXFP2, UMOD, IL21R, GPR179, PPIH, DOHH, CLDN2, P2RY13, SBK3, EXOC1L, OVOL3, TREM1, SERPINA11, QRFP, TBXAS1, ADGRG1, NT5DC4, ANKRD22, ATP5MC2, MS4A7

Silenced gene: DMAC2
